Organism: Homo sapiens
Source: Enrichr library SysMyo Muscle Gene Sets
Set type: genes differentially expressed in disease samples or models against controls
Resource: http://sys-myo.rhcloud.com/

Up-regulated or higher (300):
GM15051, HIST2H3C2, BIVM, SELP, TCF4, SNX7, GM12794, KLHL24, NAIP1, PDCD4, ZFP943, C1S, CETN2, ZFP758, PALS1, PPARGC1A, TMA7-PS, LARP4, 7530420F21RIK, LRRC4C, ZFP329, A530064D06RIK, NEDD9, MYL1, RND3,
CDC5L, PCDHB21, D1ERTD448E, DNALC1, GPM6B, ZMYM2, FLRT3, ZRSR2P1, STARD6, ZFP942, MAST4, ENPP2, IFT25, PI4K2B, H2BC4, ZFP493, SULF2, HIST2H3C1, APOO, D430036J16RIK, ICE2, VMN1R27, A530054K11RIK, CCDC122, RLF,
CASP3, H1-10, MIR195, NIPSNAP2, ZFP60, AI504432, ZFP52, OLFR517, 1700007L15RIK, ZFP930, GM3414, GM5067, TIMM21, PCDHB16, CD1D1, GM7225, GNPNAT1, SMARCA2, ZFP944, SF3B4, GM3325, CP, THAP2, GM567, RPS15A-PS6,
MIR19B-2, CASP4, OLFR190, XRN1, NAP1L2, PHXR4, RHOB, WDR19, OLFR826, 1700063D05RIK, NGFR, NMNAT2, GM19537, CASP12, OLFR847, 1810011O10RIK, HTR1B, ST6GAL1, NDUFB3, ODF2L, ZFP617, EIF4A3, ARHGAP18, CLDN20, MCTP1,
GM19692, LOC552890, MIR188, SSXB9, SNRPC, LOC101055634, SLC9A2, 2700038G22RIK, MOSMO, USP17LA, GM10705, HMOX1, 3110056K07RIK, GM14410, OLFR1288, VMN2R84, FKBP14, GJA1, GM5595, PACRG, GM14325, OLFR1368, GT(PU21)140IMEG, BC033916, OLFR1018,
LOC100504834, CHST15, CRABP2, LOC100862462, F2R, IL33, HAS2, CLCA5, PAG1, LOC100862489, GM4924, SERPINB8, PFN2, ENPP3, UGDH, 2610305D13RIK, 2810006K23RIK, CCDC18, FBXO36, ASPN, HOXA6, SRSF3, VAV3, SLC25A36, H1-2,
ZNF22, A630033H20RIK, EML4, MECOM, LOC100862563, CDK10, RAP2C, ZFP947, GM19845, SEMA3A, MIR350, GM16794, MACC1, ISLR, GULP1, ZXDA, PCDHB17P, PRR9, NDST4, PIK3R1, OLFR915, DDIT4, DCPP3, SLPI, 4930518I15RIK,
LOC101055691, LOC100503254, ZBTB18, PPIP5K2, CCL25, HDHD3, CCL8, ZFP799, VMN1R232, PRB1, EIF4E, SSBP1, CYP39A1, MORF4L2, IFNA4, ABCC4, DPT, ENPP1, ARHGAP6, OLFR402, GHR, ADAM4, SERPINB9F, GPNMB, LRP12,
H2AX, CAR6, ERMP1, TCEAL1, LY6G, LOC101056180, DCUN1D3, DEFB128, DEFB41, RBM12B2, GM3428, POT1B, CXCL12, OLFR392, BC117090, CSTF3, KCNAB1, EDIL3, OGN, OLFR483, VMN1R181, GM5643, TCP11L1, RSL1, CD46,
ZNF418, PPIL6, ZFP820, PIEZO2, CD24, MIR7-1, MCPT8, RTN2, 1700008J07RIK, PLPP3, GM10145, MARCKSL1, AF067061, CD53, 1700007K13RIK, ATP5MC1, TERF1, NOTCH1, LOC100045901, IL36G, LOC100048499, MIR153, E230008O15RIK, TECRL, EFCAB7,
TMPRSS11BNL, SDC2, F420014N23RIK, ZFP600, ABCA8B, STK38, 0610040B10RIK, A030007N12RIK, OLFR441, OLFR192, JAG1, MRPL22, GM9975, HMGB2, PCDH18, OLFR1383, PCDHB18P, DEPTOR, LOC100503048, MICU3, H3C10, TRIM13, 4833427G06RIK, ARL9, LCORL,
ZFP946, ARPP19, MAGEA3, MIR1929, SELENOW, ZFP101, IL33R, 2810408B13RIK, TNFRSF22, OLFR1039, PDCD10, GM20300, MIR181B-1, ACSS2, NREP, SLC14A1, H1-3, PBX1, SPATA7, GM4130, AOX1, LAMA2, LIFR, LOC100503186, ANGPT1

Set: MGS219 C2c12 myoblast cugbp1 knockdown v control GSE29990
Study: GSE29990
